# Nimodipine

Organism: Homo sapiens
Source: Enrichr library LINCS L1000 Chem Pert Consensus Sigs
Set type: genes differentially expressed after treatment with a drug or compound
Resource: https://maayanlab.cloud/sigcom-lincs/#/Download

Up-regulated or higher (247):
ACOX2, ACP2, AHSP, ANG, ANGPT1, ANP32E, APOC1, ARHGDIB, ARSJ, ASPM, ATXN10, AZGP1, BANF1, BBOX1, BPI, BUB1, C1QBP, CA9, CCNA2, CCNB1, CCNB2, CCNF, CD48, CD52, CD58,
CD59, CDC20, CDH2, CDH3, CDK1, CDK14, CDKN3, CEACAM8, CENPE, CENPF, CENPU, CEP55, CHI3L2, CHIT1, CKS1B, CLCA2, CLINT1, COBLL1, COG7, COPS2, COPS3, CR2, CSTA, CTNND1, CTPS1,
CTSD, CXCL13, CXCL2, CYB5A, CYP2J2, DCK, DCLRE1C, DCXR, DEPP1, DIPK1A, DKK1, DLD, DLGAP5, DNAJA3, DNAJC7, DNAJC9, DPYD, DUT, E2F2, EED, EFEMP1, EHBP1, EMX2, EPHA3, F3,
FABP7, FANCL, FBN2, FRZB, FXYD1, FXYD3, GADD45B, GALNT3, GALNT7, GINS1, GJA1, GMNN, GPER1, GPRC5A, GTPBP8, HACD3, HAT1, HBD, HDDC2, HILPDA, HJURP, HK2, HLA-DQA1, HMGB2, HOPX,
HSPA14, HSPB7, ID1, ID3, IFI27, IFI44, IFRD2, IGLL1, IL2RG, ITGA8, ITGAE, ITGB3BP, IVNS1ABP, JCHAIN, JUN, KCNJ8, KCNN4, KIF11, KIF20A, KIF4A, KLHL9, KPNA2, KRT13, KRT19, KRT6A,
KRT7, LDB2, LEF1, LGALS3BP, LPAR1, LRRN3, LTF, MAD2L1, MAGED1, MAGOH, MAT2B, MCM10, MCM5, MEIS2, MELK, MET, MKI67, MMP8, MNAT1, MOXD1, MRPL40, MSMB, MT3, MYBPC1, MYL1,
NEBL, NEDD9, NEK7, NME4, NOC3L, NPY, NUP85, NUP88, NUSAP1, OAZ3, OBSL1, OIP5, PACSIN3, PAM16, PCLAF, PDAP1, PDIA3, PDSS1, PEG10, PIN1, PLA2G4A, PLEKHJ1, PLPP3, PLS3, PMM2,
POLE2, POLE3, POLR2D, PON2, PON3, PPOX, PPP1R3C, PRC1, PRKCQ, PRMT1, PTTG1, PTX3, RAD23B, RAD54B, RANBP1, RASA1, RFC3, RGS4, RHOH, RIN2, RPA2, RRM2, S100A8, SCEL, SDC1,
SERHL2, SERPINB2, SHC1, SIVA1, SIX1, SLC15A2, SLC16A2, SLC25A17, SLC2A1, SLN, SLPI, SMAD1, SMC2, SNRNP25, SPDL1, SPRED2, SPRR1B, SPRR3, SPTSSA, SRSF1, STATH, TACSTD2, TCF4, THBS1, TMEM131L,
TMEM14B, TMPO, TOP2A, TPD52L1, TPM4, TPX2, TSPAN1, TSPAN13, TSPAN6, TSPYL5, TTK, TTN, TUBB, UBE2C, UCHL1, USP1, VEGFA, WASHC4, WFDC2, XPO1, YME1L1, ZWINT

Down-regulated or lower (249):
A2M, AACS, ABCC5, ACAD8, ACKR3, ACSL1, ADAMTS5, ADCY1, ADCY9, ADGRE5, AKR1B10, ALDH1A3, ALDOC, ANGPTL2, ANKRD11, AREG, ARHGEF40, ASAH1, ASS1, ATP6V0D1, BCAS1, BHLHE40, BIK, BMP2, BRD2,
BTG1, C1R, C1S, CCL13, CCL18, CCL8, CCR1, CD163, CD200, CD209, CD55, CD9, CD93, CDIPT, CDKN1A, CFD, CHD4, CIRBP, CLCA1, CLEC11A, CLEC2B, COL15A1, COL18A1, COL6A1, COL7A1,
COX4I1, CPT1A, CRABP1, CRISPLD2, CRYBG3, CSF1R, CTSL, CX3CL1, CXCL1, CXCL5, CXCL6, CXCR2, CYBA, CYFIP2, DDB2, DEGS1, DLG5, DNAJB6, DRAM1, DTX4, DUSP3, EEF1A2, EGR3, EI24, ENOPH1,
EPHB2, ESF1, F13A1, F2RL1, FABP1, FADS1, FAM50A, FCGBP, FCGR2A, FCGR3B, FGFR1, FGFR2, FNBP1, FOXF1, FOXO4, FTH1, FUCA1, GAB2, GABARAPL1, GBP2, GDF15, GLB1L2, GNPDA1, GOLGA8A, GPM6B,
GPR137B, GPRC5B, GREB1, GSN, HBB, HIP1, HMGCS1, HMOX1, HOMER1, HSPA8, HTATIP2, IL11, IL1R1, IL1R2, IL24, INAVA, INSIG1, INSR, IST1, ITIH5, JUND, KCNJ15, KDM7A, KLF13, KLF6,
KLHL21, KRT17, KRT20, KRT8, LAMB3, LAMP1, LAP3, LAPTM4B, LGALS4, LITAF, LRRFIP1, LSS, MAB21L2, MAFB, MAGEA3, MAGEA6, MAPKAPK2, MATN2, MBOAT7, MEOX1, MEX3C, MFSD1, MGLL, MICB, MMD,
MMP3, MT1F, MUC2, MXRA5, MYCL, MYH11, MYLK, NCK2, NDRG1, NFATC1, NINJ1, NPC1, NPTX2, NRTN, P2RY14, PDCD4, PDE2A, PDE3B, PFKFB3, PFKL, PLA2G2A, PLAT, PLEKHA5, PLPP1, PMAIP1,
PNMA1, PTGIS, PTGS2, PTPN2, PTPRE, PUF60, RAB11FIP1, RAB40B, RASA4, RASSF2, RBPJ, RCAN1, REG3A, RGS2, RNASE1, RPS27L, RPS4Y1, RRAGC, SARAF, SATB2, SC5D, SCD, SCRIB, SCUBE2, SDC3,
SDCBP, SELENOP, SERINC5, SERPINB9, SESN1, SFXN3, SGPL1, SIK1, SLC24A3, SLC39A14, SLC39A4, SLC39A6, SLC46A3, SLC67A1, SLC75A1, SLC7A11, SMAD2, SPAG9, SPATA2L, SPINK1, SPON1, SPON2, SQLE, SQSTM1, STAT3,
STX3, SYNM, TFF1, TFF3, TGFBR3, TMPRSS3, TNFAIP6, TNFRSF10B, TNFRSF1B, TOB1, TOX3, TPBG, TPP1, TRPA1, TRPM4, TSC22D3, TTC39A, TUBB2A, TYROBP, UCP2, WDTC1, ZBTB18, ZCCHC14, ZMAT3
